Silenced gene: GNAZ
Species: Homo sapiens
Database: CM4AI KOLF21J CRISPRi Gene Perturbation Atlas, Harmonizome

Up-regulated genes (251):
SPAG8, PAX3, TMPRSS11A, RHCG, CCNB3, OCM, FGL2, LOC124906892, ZNF418, PLEKHG7, MCHR2, OR52N4, PRSS41, SPAAR, SLC35H1, ERVW-1, PLLP, SH3TC2, CD6, IQCB1, CABP4, FAM131C, STMN1, TBL2, PKP1,
RLN3, SLC12A3, UMOD, ASB5, CRYBB2, ASIC3, RELL2, GOLGA8K, DUXB, EFCC1, SPATA9, BHLHA9, SIGLEC5, TAF7L, CXCL14, NRIP1, GDF10, TREML1, RNF144B, H3C11, CD80, MMP21, CIMAP2, SMIM17, TMEM248,
SNX19, PLGLB2, PLEKHD1, MAEL, YIPF7, C9orf57, SLC10A6, CDKN2B, STKLD1, SOST, OLFML1, LOC124902436, PGAM2, SLFN14, ZNF281, SPATA46, C20orf204, TAAR9, NTN5, PNLIPRP2, XKR3, PRSS51, CFAP99, KCNC3, ZNF98,
OR2D3, CLDN16, MYO1A, LIME1, NEK8, STX11, COX4I2, TRAF3IP2, CD19, LGALS4, THSD7B, ANTXR1, TMEM132D, SIDT1, BCL2A1, DYTN, PLPP1, NANOGNB, ACP2, ZFAND2B, IQSEC2, FGR, NXPE2, CHMP1A, ALOXE3,
TTC24, PCDHGB3, VN1R1, PCDH1, GRB10, KNG1, NT5E, GHRH, GPHRB, PARD6A, OR5A1, SPINT3, RDH10, HELZ2, ENG, ACE2, BMP3, CYP4F12, POTEI, CADM1, ZBTB7B, TNFRSF10A, AIMP1, SLC30A4, PHOSPHO1,
PCDHB1, LIPJ, PAGE4, RBBP8NL, ARR3, SDSL, PHLDB1, IK, TIGD3, TM4SF1, LPO, CFP, PTGES2, MED12, MYADML2, RERGL, OR10AG1, FNDC11, HEATR9, PTPRE, IRAK1, CEP120, ZNF431, OR51M1, CIDEA,
AIP, CCNE2, KCNA1, ATOH7, NEIL3, CYP4F8, KRT86, FGF10, HDC, TIMP4, GLT6D1, ERICH4, WFDC6, RHAG, AXDND1, RHEX, IL12A, S100A1, MAS1, CDH4, IREB2, OR10G3, DHRS13, LGALS9, SCGB3A1,
RADX, ANKRD55, SPAG5, STX6, IHO1, HSD17B7, ACRBP, LRRC15, TMEM218, ITGAM, C2CD4A, ACTL10, TRAF3IP3, EDAR, CXCR4, PENK, H2AC17, CYP2D6, GMPR, MR1, UGT2A1, PPP6C, STOML3, PRSS57, CHRNA10,
CYSLTR1, TMPRSS4, ZNF114, UBA7, FGF8, HTR1B, NLRC3, KIFC3, CIMIP6, CTNS, MPHOSPH6, CD22, DLK1, TRIM15, TDO2, ADRB2, GREM1, IRF7, BIRC3, PRB2, C17orf107, NT5C, CYGB, GDF9, RGS8,
PPP1R35, NTSR2, WNT9B, GRIA2, TBC1D26, MSH5, DSC1, PADI1, TSSK4, C20orf144, OR2A25, PPP3CB, KRABD3, KLF1, CIMAP1D, AQP4, G6PC2, TGM1, CYP3A43, RGL1, TPGS2, SMCO1, SNRPB2, IGFBP7, UTS2,
DISC1
